# CPC019 PC3 6H-BRD-K10649245-10.0

Organism: Homo sapiens
Source: Enrichr library LINCS L1000 Chem Pert
Set type: genes differentially expressed after treatment with a drug or compound
Resource: https://clue.io/

Up-regulated or higher (29):
NOS3, CEBPD, PMS2P5, VPS26C, ENPP1, CCR9, KIRREL1, HNRNPH3, LOX, CDC27, DENR, GAR1, CGREF1, IL16, FBXO9, HLF, ABCE1, CASKIN2, ATF1, CDC14B, FAM234B, CREB1, NPBWR2, PMP22, EPS8,
CA4, ARHGEF3, LDB3, HDAC6

Down-regulated or lower (5):
- UBE3C (ubiquitin protein ligase E3C)
- DKK3 (dickkopf Wnt signaling pathway inhibitor 3)
- TRAM2 (translocation associated membrane protein 2)
- CDKN1A (cyclin dependent kinase inhibitor 1A)
- ABCC6 (ATP binding cassette subfamily C member 6)
